Gene set: NDUFAF1
Organism: Homo sapiens
Source: Harmonizome dataset CM4AI KOLF21J CRISPRi Gene Perturbation Atlas
Set type: gene perturbation
Association: gene-gene perturbation associations by differential expression of gene A following perturbation of gene B
Measurement: gene expression by RNA-seq
NADH dehydrogenase (ubiquinone) complex I, assembly factor 1. This gene encodes a complex I assembly factor protein. Complex I (NADH-ubiquinone oxidoreductase) catalyzes the transfer of electrons from NADH to ubiquinone (coenzyme Q) in the first step of the mitochondrial respiratory chain, resulting in the translocation of protons across the inner mitochondrial membrane. The encoded protein is required for assembly of complex I, and mutations in this gene are a cause of mitochondrial complex I deficiency. Alternatively spliced transcript variants have been observed for this gene, and a pseudogene of this gene is located on the long arm of chromosome 19. [provided by RefSeq, Dec 2011] (NCBI Entrez Gene Database, 51103)

Increased expression (269):
GGTA1, RASGRP3, PNOC, LY6K, GDPD4, GAL, IL1R1, ARHGAP30, TNFRSF11B, ADAMTSL2, PTPN22, BHLHE41, DNAJC22, MUSTN1, RSPH10B, SMIM36, MYT1L, RNASE1, TMEM255A, FAS, FCGBP, CACNA1G, IDNK, MRAP, ABHD15,
NPNT, TMEM171, SH2D6, UCP3, PDZD9, PCDHGB3, SSTR1, VWA5B2, ROBO4, ACTG2, IGFL4, ENTHD1, CD19, ENOPH1, SLC5A7, HGD, SPINK4, ANGPT4, UCP1, HBB, SKOR2, NCCRP1, BHMT2, MYO16, PGBD4,
CLCN1, AIPL1, CHRNB2, MPP4, RTP3, DTNB, PHYHIPL, HBA1, KCNJ9, SLC15A5, HAS1, SULT1A3, XKR9, CNN1, MID2, CA1, GUCY2F, KCNE2, EVPL, CIROZ, MISP3, ACP3, PNMA8B, EIF2S3B, GIPC3,
ROPN1B, VN1R2, PDF, RPL21, RPS7, PROZ, BORCS8, SPMAP2L, IRF2-DT, C1orf202, LOC122526780, LY6L, GLYATL1B, ODAPH, FBXW10B, RTL9, CBLIF, GPRASP3, PLAAT4, SAG, SCAMP5, SH3TC2, MIA, TPTE, SIM2,
AMHR2, C3orf80, LTBP3, TLE6, PTPRH, FAM3D, TBX20, NPFF, TMEM179, LTK, LTB, IL16, PXDC1, GPR83, PLEK2, FGFBP1, C7, GTSF1, UTS2, CNTFR, ZNF99, C5AR2, BAIAP3, SPTBN5, A3GALT2,
TMEM132D, CHIT1, SAMD5, TEX11, TMEM132E, KCNK3, C20orf144, SPEF2, TRMT2A, IFI16, FZD1, PRSS54, ZNF679, GABRD, ITGB2, ABCB1, SMIM22, PHOSPHO1, HS3ST6, LRRK2, APLNR, GCOM1, PEBP4, ANKRD61, CYSLTR1,
DGCR6, DUOX2, MAMLD1, WFDC6, OAZ3, HOXD1, KRT222, AQP4, RAB40A, RNF112, ZNF703, P2RX6, AP4B1, CLIC5, CHST5, GRB14, KCNS2, C11orf96, ARG1, SCN3A, FGF6, SLC17A6, KCNK15, ANGPTL6, FAM151A,
CCNA1, LAMB3, HLA-DMB, OR10G3, BPIFC, IRX1, DCST1, GOLGA8T, PRSS22, SOST, GOLGA8K, RUMY1, HIGD1C, SPAG8, RDH16, OR6B1, PCDHAC1, NLRP6, CCNO, OR13G1, ASAH2, PRTN3, NOS2, GPR61, CLCA4,
DEFB134, COL9A2, ROM1, LY6G6D, TSKS, PSMA8, PLA2G2A, LY6G5C, ADGRL4, ID4, DOLPP1, TMC4, KLHL24, RFPL2, CHAF1A, RPL3, FABP3, TMEM147, IL17RC, FLT3LG, CENPA, POLR3K, NEMF, GET1, SPATC1,
WDR54, TNFRSF19, CAMTA1, CCDC183, NCAM1, DLG4, ABCB7, DNAJC18, REEP3, VCL, B4GALNT3, CCDC3, THAP6, FAM20A, VAV2, MED11, KCTD9, IL17RA, COQ7, ENOSF1, SLC16A12, ZBED4, MFAP2, ZNF585A, RPL32,
DMD, CYP27A1, ADCY2, LYSET, HSD17B14, SLC45A4, PIM1, CD44, KLKB1, ATP6V1B2, TCP11L2, C12orf76, NMRK2, DERA, FARSB, KIF5C, ZNF322, SS18, ZNF737

Decreased expression (103):
PBXIP1, FAM3A, G3BP2, VIPR1, H4C5, ZNF398, SLC47A1, FRMPD3, GCDH, TNFSF11, SSUH2, DEF6, CCKBR, ATOSA, MPV17, COL24A1, BAAT, CORT, TULP1, PON1, TPPP, LGALS3, C16orf86, CRYL1, AZU1,
OR6A2, KCNIP3, RGPD8, SERF1B, SPN, PCDHGB2, CDH9, XK, EFHB, KLK7, TAPBPL, FPGT, CYP2C8, SLC2A9, SERINC1, USP21, CCDC177, CNDP1, ZEB2, NXPH4, CCDC74B, GET4, TSNAXIP1, MSH4, MAP1A,
CNBD1, HMGB1, HNRNPAB, CP, IKBKE, FTSJ3, KHDRBS3, NEGR1, LY6E, RAD23A, PRKACB, GHRHR, TIGD6, SCML1, DEPTOR, BCCIP, TENM4, ERBB3, TATDN3, NDUFAF1, PNPT1, NFIC, HIRIP3, HSPA5, SNED1,
NUCB1, RFX3, PLCD3, SPATA1, KLHL14, GK, PYCR3, LRWD1, HS3ST3A1, ZNF141, CDK2AP1, KIF1A, ZNF264, ALDH9A1, MAPRE1, TTC33, TOMM70, ZC3H7B, PSMA7, PSMD1, SNRPD3, PTGES3, ALG5, SAP18, POLR1C,
MARCHF6, WRNIP1, INPP4A
